# Lipoic acid_Hs 766T

Organism: Homo sapiens
Source: Harmonizome dataset Tahoe Therapeutics Tahoe 100M Perturbation Atlas
Set type: drug perturbation
Association: gene-drug perturbation associations by differential expression of gene following drug perturbation
Measurement: gene expression by RNA-seq

Lipoic acid perturbation in Hs 766T cell line (Tahoe Therapeutics)

Increased expression (100):
LMO7, IGF2, MBNL2, ESYT2, ITCH, HSP90B1, NDRG1, PTK2, TGM2, AKAP9, TXNIP, GPRC5A, RAI14, FNDC3B, HERC4, DST, PODXL, ITGA2, PTPN1, ITGBL1, MTSS1, FTH1, TTC3, TRAM1, SEMA3C,
BARX2, CDKN2A, FRMD6, EPS8, MBNL1, COG6, ETS1, SLK, UBE2H, RICTOR, DOCK9, ASAP2, NUCB2, PDLIM1, NCOR2, DOCK5, ANKRD28, WASF2, BCAR3, RAB6A, TMF1, LRRC8C, ATM, MAP4, BCL2L1,
FNIP1, GOLGB1, SQLE, SPIRE1, EZR, KCNK1, CALB1, TSC22D1, CMIP, USO1, GOLGA4, MEF2A, HSD17B2, KIF16B, VEGFA, CLU, PTPN14, ATP2B4, ELL2, ITGB4, TNFRSF21, MKLN1, COG5, PPFIBP1, N4BP2L2,
ETS2, RNF217, LAMA5, SLCO4A1, ANKIB1, VEGFC, RAB22A, RPS6KC1, DSPP, CEMIP, IRAK2, SERPINE2, OGT, UBN2, PGM3, ITGAV, SEPTIN9, FAM107B, GPR176, MPRIP, WEE1, APBB2, RNF145, P4HA1, SLTM

Decreased expression (100):
CD55, AHNAK, IL1RAPL1, TPT1, RIGI, TIMP3, TMSB4X, PTMA, ZC3HAV1, GAPDH, UBC, RPS21, TMSB10, PALM2AKAP2, RPS8, STC1, RPS24, VCL, HSP90AA1, B2M, ARL6IP1, ACTN4, RPS27A, HSP90AB1, HNRNPA2B1,
KIAA1217, ABI3BP, KRT17, RPL23, ENO1, NAP1L1, YWHAB, SQSTM1, DPYD, EGR1, HIVEP3, NUCKS1, RPL11, SULF1, ACTG1, RALY, FLNA, RAB7A, RPL19, RPLP1, RPS3, POTEF, NEK7, MYH9, RPLP2,
HLA-B, CAP1, S100A10, FN1, PITPNB, ZNFX1, SAMD9, NAMPT, ATP1B1, ITGA3, ANKRD33B, ZSWIM6, RPS12, C4BPB, LMNA, SET, LOC112694756, SMYD3, DDX60, RPL37A, ID1, IER3, CSE1L, RPL37, CTNND1,
MT2A, TM4SF1, EMP1, TPX2, FOXP1, RPL34, GNAS, TOP2A, YBX3, RPS25, SDCBP, PDLIM5, RPL9, MAP4K4, PSMA7, RPS13, SOX13, RPL26, DNAJA1, SEMA4B, CENPF, CAV1, IRF1, RPL7A, HMGB1
